Organism: Homo sapiens
Source: Enrichr library LINCS L1000 Chem Pert
Set type: genes differentially expressed after treatment with a drug or compound
Resource: https://clue.io/

Up-regulated or higher (96):
- ACKR3 (atypical chemokine receptor 3)
- AKIRIN1 (akirin 1)
- ALDH3A2 (aldehyde dehydrogenase 3 family member A2)
- ALDOA (aldolase, fructose-bisphosphate A)
- AOPEP (aminopeptidase O (putative))
- ATF3 (activating transcription factor 3)
- BPHL (biphenyl hydrolase like)
- BSG (basigin (Ok blood group))
- CA2 (carbonic anhydrase 2)
- CACNA2D2 (calcium voltage-gated channel auxiliary subunit alpha2delta 2)
- CALCA (calcitonin related polypeptide alpha)
- CAP1 (cyclase associated actin cytoskeleton regulatory protein 1)
- CCDC85B (coiled-coil domain containing 85B)
- CCDC92 (coiled-coil domain containing 92)
- CCN5 (cellular communication network factor 5)
- CD24 (CD24 molecule)
- CDKN1A (cyclin dependent kinase inhibitor 1A)
- CLGN (calmegin)
- COL4A3 (collagen type IV alpha 3 chain)
- CREG1 (cellular repressor of E1A stimulated genes 1)
- CXCL13 (C-X-C motif chemokine ligand 13)
- CYFIP2 (cytoplasmic FMR1 interacting protein 2)
- DCXR (dicarbonyl and L-xylulose reductase)
- DDX3Y (DEAD-box helicase 3 Y-linked)
- DNAJC6 (DnaJ heat shock protein family (Hsp40) member C6)
- DRAP1 (DR1 associated protein 1)
- DUSP6 (dual specificity phosphatase 6)
- EFHD1 (EF-hand domain family member D1)
- EIF1AY (eukaryotic translation initiation factor 1A Y-linked)
- EZR (ezrin)
- FADS3 (fatty acid desaturase 3)
- FKBP1B (FKBP prolyl isomerase 1B)
- FOSB (FosB proto-oncogene, AP-1 transcription factor subunit)
- G6PD (glucose-6-phosphate dehydrogenase)
- GMPR (guanosine monophosphate reductase)
- GRN (granulin precursor)
- GSTM3 (glutathione S-transferase mu 3)
- H1-2 (H1.2 linker histone, cluster member)
- H2AC25 (H2A clustered histone 25)
- H2AC6 (H2A clustered histone 6)
- H2BC12 (H2B clustered histone 12)
- H2BC12L (H2B clustered histone 12 like)
- H2BC21 (H2B clustered histone 21)
- H2BC4 (H2B clustered histone 4)
- H2BC5 (H2B clustered histone 5)
- H3C10 (H3 clustered histone 10)
- HHEX (hematopoietically expressed homeobox)
- HPCAL1 (hippocalcin like 1)
- IFI27 (interferon alpha inducible protein 27)
- IFI6 (interferon alpha inducible protein 6)
- IFITM1 (interferon induced transmembrane protein 1)
- JUND (JunD proto-oncogene, AP-1 transcription factor subunit)
- KDM5D (lysine demethylase 5D)
- LITAF (lipopolysaccharide induced TNF factor)
- LTA4H (leukotriene A4 hydrolase)
- LYN (LYN proto-oncogene, Src family tyrosine kinase)
- MAPRE2 (microtubule associated protein RP/EB family member 2)
- MMP1 (matrix metallopeptidase 1)
- NEFH (neurofilament heavy chain)
- NEU1 (neuraminidase 1)
- NPTX2 (neuronal pentraxin 2)
- PHLDA2 (pleckstrin homology like domain family A member 2)
- PNKP (polynucleotide kinase 3'-phosphatase)
- POLG2 (DNA polymerase gamma 2, accessory subunit)
- PRKAR2B (protein kinase cAMP-dependent type II regulatory subunit beta)
- PROM1 (prominin 1)
- PXDC1 (PX domain containing 1)
- QPCT (glutaminyl-peptide cyclotransferase)
- RHOB (ras homolog family member B)
- RHOV (ras homolog family member V)
- RPS4Y1 (ribosomal protein S4 Y-linked 1)
- RSRP1 (arginine and serine rich protein 1)
- SCAND1 (SCAN domain containing 1)
- SERPINB1 (serpin family B member 1)
- SLC25A6 (solute carrier family 25 member 6)
- SLC37A4 (solute carrier family 37 member 4)
- SLC6A8 (solute carrier family 6 member 8)
- SNN (stannin)
- SPINK2 (serine peptidase inhibitor Kazal type 2)
- SQSTM1 (sequestosome 1)
- SRSF11 (serine and arginine rich splicing factor 11)
- STOM (stomatin)
- STXBP1 (syntaxin binding protein 1)
- SULT1C2 (sulfotransferase family 1C member 2)
- TAF10 (TATA-box binding protein associated factor 10)
- TARBP1 (tRNA guanosine 2 -O-methyltransferase TARBP1)
- TBX2 (T-box transcription factor 2)
- TENT5A (terminal nucleotidyltransferase 5A)
- TERT (telomerase reverse transcriptase)
- TMSB15A (thymosin beta 15A)
- TPST2 (tyrosylprotein sulfotransferase 2)
- TUBA1A (tubulin alpha 1a)
- TUBB2A (tubulin beta 2A class IIa)
- TUFT1 (tuftelin 1)
- VCL (vinculin)
- VNN1 (vanin 1)

Down-regulated or lower (121):
- ABCA8 (ATP binding cassette subfamily A member 8)
- ADAM12 (ADAM metallopeptidase domain 12)
- ALDH1A3 (aldehyde dehydrogenase 1 family member A3)
- ANK3 (ankyrin 3)
- AQP1 (aquaporin 1 (Colton blood group))
- ARHGDIB (Rho GDP dissociation inhibitor beta)
- ASPM (assembly factor for spindle microtubules)
- BHLHE41 (basic helix-loop-helix family member e41)
- C1R (complement C1r)
- C3 (complement C3)
- CA12 (carbonic anhydrase 12)
- CAMK2N1 (calcium/calmodulin dependent protein kinase II inhibitor 1)
- CBR3 (carbonyl reductase 3)
- CCL19 (C-C motif chemokine ligand 19)
- CCNB1 (cyclin B1)
- CCND2 (cyclin D2)
- CDK1 (cyclin dependent kinase 1)
- CEP55 (centrosomal protein 55)
- CFD (complement factor D)
- CHL1 (cell adhesion molecule L1 like)
- COL14A1 (collagen type XIV alpha 1 chain)
- COL1A1 (collagen type I alpha 1 chain)
- COL5A2 (collagen type V alpha 2 chain)
- COL6A1 (collagen type VI alpha 1 chain)
- COL6A2 (collagen type VI alpha 2 chain)
- COL6A3 (collagen type VI alpha 3 chain)
- COPS7A (COP9 signalosome subunit 7A)
- CXCL12 (C-X-C motif chemokine ligand 12)
- CXCL14 (C-X-C motif chemokine ligand 14)
- CXCL5 (C-X-C motif chemokine ligand 5)
- DEFB1 (defensin beta 1)
- DEPTOR (DEP domain containing MTOR interacting protein)
- DLGAP5 (DLG associated protein 5)
- DOK5 (docking protein 5)
- DPYSL3 (dihydropyrimidinase like 3)
- EPHA3 (EPH receptor A3)
- EREG (epiregulin)
- ESR1 (estrogen receptor 1)
- FABP4 (fatty acid binding protein 4)
- FAP (fibroblast activation protein alpha)
- FKBP11 (FKBP prolyl isomerase 11)
- FLG (filaggrin)
- FMOD (fibromodulin)
- FOXG1 (forkhead box G1)
- FOXM1 (forkhead box M1)
- GGH (gamma-glutamyl hydrolase)
- HBB (hemoglobin subunit beta)
- HMGCS2 (3-hydroxy-3-methylglutaryl-CoA synthase 2)
- HSPB1 (heat shock protein family B (small) member 1)
- IFI16 (interferon gamma inducible protein 16)
- IGF1 (insulin like growth factor 1)
- IGFBP5 (insulin like growth factor binding protein 5)
- IGHM (immunoglobulin heavy constant mu)
- IGL (immunoglobulin lambda locus)
- ITGBL1 (integrin subunit beta like 1)
- ITM2A (integral membrane protein 2A)
- JADE2 (jade family PHD finger 2)
- JCHAIN (joining chain of multimeric IgA and IgM)
- KIF14 (kinesin family member 14)
- KRT19 (keratin 19)
- LEF1 (lymphoid enhancer binding factor 1)
- LOXL1 (lysyl oxidase like 1)
- LPAR1 (lysophosphatidic acid receptor 1)
- LRIG1 (leucine rich repeats and immunoglobulin like domains 1)
- MAL (mal, T cell differentiation protein (MAL blood group))
- MAPK13 (mitogen-activated protein kinase 13)
- MCUB (mitochondrial calcium uniporter dominant negative subunit beta)
- MDK (midkine)
- MELK (maternal embryonic leucine zipper kinase)
- MGST2 (microsomal glutathione S-transferase 2)
- MLLT11 (MLLT11 transcription factor 7 cofactor)
- MRPL19 (mitochondrial ribosomal protein L19)
- MUC16 (mucin 16, cell surface associated)
- MXRA5 (matrix remodeling associated 5)
- NAV3 (neuron navigator 3)
- NIBAN1 (niban apoptosis regulator 1)
- NRP1 (neuropilin 1)
- NT5E (5'-nucleotidase ecto)
- P4HTM (prolyl 4-hydroxylase, transmembrane)
- PBK (PDZ binding kinase)
- PBX1 (PBX homeobox 1)
- PCLAF (PCNA clamp associated factor)
- PDGFD (platelet derived growth factor D)
- PDGFRA (platelet derived growth factor receptor alpha)
- PDLIM1 (PDZ and LIM domain 1)
- POLE2 (DNA polymerase epsilon 2, accessory subunit)
- POSTN (periostin)
- PTX3 (pentraxin 3)
- PYCR1 (pyrroline-5-carboxylate reductase 1)
- RAB15 (RAB15, member RAS oncogene family)
- RAB25 (RAB25, member RAS oncogene family)
- RAD23B (RAD23 nucleotide excision repair protein B)
- S100A4 (S100 calcium binding protein A4)
- SCUBE2 (signal peptide, CUB domain and EGF like domain containing 2)
- SERPINE2 (serpin family E member 2)
- SFRP1 (secreted frizzled related protein 1)
- SLC12A8 (solute carrier family 12 member 8)
- SLC1A3 (solute carrier family 1 member 3)
- SLC2A10 (solute carrier family 2 member 10)
- SLIT2 (slit guidance ligand 2)
- SMAGP (small cell adhesion glycoprotein)
- SORL1 (sortilin related receptor 1)
- SPARCL1 (SPARC like 1)
- STEAP1 (STEAP family member 1)
- SUV39H1 (SUV39H1 histone lysine methyltransferase)
- TAF9 (TATA-box binding protein associated factor 9)
- TF (transferrin)
- TFPI2 (tissue factor pathway inhibitor 2)
- THBS2 (thrombospondin 2)
- THBS4 (thrombospondin 4)
- TM4SF1 (transmembrane 4 L six family member 1)
- TMEM97 (transmembrane protein 97)
- TNFAIP6 (TNF alpha induced protein 6)
- TPBG (trophoblast glycoprotein)
- TPSAB1 (tryptase alpha/beta 1)
- UBE2E3 (ubiquitin conjugating enzyme E2 E3)
- VCAN (versican)
- XIST (X inactive specific transcript)
- YME1L1 (YME1 like 1 ATPase)
- ZFP36L1 (ZFP36 like 1 zinc finger CCCH-type)
- ZHX2 (zinc fingers and homeoboxes 2)

Gene list: LJP008 PC3 24H-I-BET-10
